# ARHGEF16

Organism: Homo sapiens
Source: CM4AI KOLF21J CRISPRi Gene Perturbation Atlas, Harmonizome

Up-regulated genes (200):
GPR35, OR2L2, ZNF701, AMELX, CEP57L1, THEMIS, ASB4, H2BW1, ERICH6B, SMPD1, ATP9B, FPR1, PSKH2, CPB1, CHRD, MRPL10, OR56B1, CD1C, GAB4, NEURL3, CD6, UBE2QL1, LY6L, VCX3B, CLCF1,
ZNF568, TNFSF15, USP48, ADM5, CTRB1, NYX, PTCRA, GSDMD, MEPCE, NECAB2, TFAP2A, BSX, LPO, EVL, KRCC1, HAND2, GLB1L, AQR, EVPL, ATP8B2, GLIPR1, SSTR5, CEP85, FOXF1, ODAD2,
GOLGA7B, GADL1, ACVRL1, TPRX1, C4orf54, TMPRSS11F, PRR18, ABCC11, SYNE3, PGC, SGCA, RS1, S100A1, ECHS1, REN, RTL9, C7orf57, SLC10A7, ITGBL1, IFIT1B, TMEM71, SERPINB11, ANAPC1, GIMAP2, ASIC3,
ALDH3A2, PLA2G2C, EIF2S3B, BCL2A1, TDRD12, PRSS53, DRP2, PCGF1, CPO, RWDD4, INTS9, MROH1, SPACA5, PAX7, CTSS, MIP, GREM2, LYSMD1, DNAJB13, EMP1, THSD8, RPS6KA2, TMEM238L, NTRK1, SPATA46,
LTK, GPR50, LMX1A, CATSPERH, LRRC73, ERICH4, LRIT3, ZNF200, THPO, SYT5, PF4V1, CHRNG, FMR1NB, PRSS56, SYNGR4, CELA2B, IRX4, UMODL1, LRCOL1, APOBEC1, PRND, MARCOL, OR2D3, ABCG5, RTCB,
OR9H1, DEFB109B, THY1, TEX12, CRTAP, TLR1, PDK4, GBP4, SMIM43, ARL13A, CYP4F3, FOXC2, ACP7, NCCRP1, MS4A15, AVPR1A, CC2D2B, FAM209A, ANKAR, PTPN20, MROH2B, BMP2K, CLIC5, XPR1, ITPKA,
HRCT1, SPATA6, CENPP, CCN5, OR2B11, HIGD1C, NHERF4, ZNF70, OR1B1, RAB2A, TMED6, GPR37L1, CD226, NKIRAS1, ZNF148, IL19, TEX29, PADI1, CFAP97D2, OR8D1, IL6, RAX, RHOD, C6orf58, GGT5,
BLNK, NLRP9, CRTAM, TBC1D10C, CAAP1, SEPSECS, CATIP, GP2, CEP290, ENO4, CXCL16, CD5, ARHGEF10, OR2AJ1, CARD18, NDP, ZNF132, UPK3BL2, WNT4, LRRC43, CTXND1, NOX1, INPP5B, HAO2, TLE7
